Set: Akti-1-2 HCT116 GSE71900
Species: Homo sapiens
Database: Enrichr library RNA-Seq Disease Gene and Drug Signatures from GEO
Study: GSE71900
Set type: genes differentially expressed between conditions of a GEO RNA-seq study
Resource: http://www.ncbi.nlm.nih.gov/geo/

Up-regulated or higher (498):
RRAGD SQLE CTD-2287O16 RP11-749H20 PTPRB CENPF FADS1 LTA4H HTN1 OR51I1 TMEM135 HLA-DQA1 TPTEP1 INSIG1 NOPCHAP1 AC090498 RPAP2 CREBRF RPS23 C4orf36 NBR1 ATG12 RP11-536C10 RASA2 PTAR1
LINC01347 RPL31 SMG1P1 RPL9 BLOC1S6 CPLANE1 RPL23 RPS3A DNMBP PSD3 MTRNR2L10 FAM241A BUB1 MTCO1P12 HEATR5B RP11-134F2 PRR11 HELLS ZNF37A SERINC1 AHNAK SKIC3 PDK4 ANKRD18A ARHGAP5
MTRNR2L12 SLC16A7 SLC35F5 FRK STMN1 RP11-504P24 TRPC1 MINDY2 PRKAA2 EIF3E CCDC68 CKAP2 LYST RP11-603J24 AK4 ADAMTSL3 ANKRD28 SCAI MT-ND6 VEZT ABRAXAS1 MT-ATP8 RNF103 SMURF2 DSTN
XAF1 CUL4B RP11-381O7 TRHDE SLC35A3 HNRNPA1 DNAJB4 FAM228B DSC3 NEGR1 ZBTB44 MYSM1 FGD6 F2RL1 TBC1D8B MOSPD1 OR51A10P MT-CO3 FUT8 LRRC75A ACSM3 PTTG1 ARRDC3 ITGB8 SELENOP
IDI1 RP11-437B10 RNF38 HBG2 CD109 VMP1 GCC2 RAB3B SOCS5 RPL35A GTF2IP4 IPO7 KLHL24 NBPF14 EIF2S2P4 REEP3 ATAD2 PATJ CFAP54 AP000769 MMD HELZ CHD9 RPL34 INSIG2
ANKRD36B CENPQ NCAPG MPHOSPH9 UBN2 PRIM1 ANO6 SOD2 PGM5P2 CLK1 TPH2 EEA1 ATOSA STARD4 TRIQK TTN AC006486 RTTN ARL10 PLCB4 CHML EIF4B DLGAP5 RPL36A KCTD3
EEF1A1P6 TBL1XR1 EMP1 CNOT6L RPL5 TRIB1 CFLAR MSMO1 ARHGEF28 ASAP2 MT-CYB CALM2 SBF2 PERP MCOLN3 JMJD1C PARP15 TMEM182 MAP7D3 ANKRD26 APOL4 MBNL2 NT5E PFDN5 MYLK3
MAB21L3 RP11-572P18 PCNX4 MTRNR2L1 FGF13 CAV2 REL NABP1 PCMTD2 AC023283 HMGB2 NF1 RP11-500M8 CEP170 NKTR RPS6 TBC1D15 AEBP2 MT-ND5 RPE65 RP11-159D12 CEP290 EEF1A1 YTHDC1 UBXN7
ATM SMG1P2 FNBP4 FDFT1 MT-ND1 FAM3C2P GRAMD1C TCP11L2 KIAA1328 ZNF83 KNL1 ZMYM2 FSIP2 DYNLT1 NUF2 RP11-176H8 GPSM2 NPC2 CCDC112 GTF2IP1 MACC1 RPS27A CDHR3 ASTN2 SMG1P5
ASB3 MYO9A PHKB OSER1 DNAH14 RPL7 TRNP1 ADAM32 CNTN1 RUMY2 PIK3CA AGTPBP1 CYBRD1 MTUS1 GPATCH11 CPA4 MORC4 PDE5A STK39 SHISA9 MET SPP2 ELOVL5 NEDD4 RICTOR
RPL41 LTN1 PLSCR4 ZBTB20 SLC2A12 TMC5 C2CD5 GPCPD1 STAG2 HMMR TMEM212 MT-ND2 AL358113 SLC12A6 LVRN NEK7 PABIR2 CFAP69 MTRNR2L6 ASPM ATP10B VWDE SPTLC3 MT-ND3 MYBL1
EFHC1 KIF14 IRS2 PDCD4 PDP1 HSD17B11 RSL24D1 RBMS2 CREBL2 SAV1 MBOAT2 PRKAG2 PABIR3 DEK TOP2A TAF4B AC009060 AC008522 RALGPS2 ANLN TMEM245 GALNT5 MTRNR2L4 GJC1 ANKRD12
UTRN DENND6A LIPG RACGAP1 CDK6 RP11-641D5 PCMTD1 CAV1 TMEM68 TRIM22 CLN5 MATR3 WDPCP CD59 BRWD3 CYP51A1 NBPF19 MTATP6P1 PFN1P2 MT-ATP6 DENND4A RDX CCDC144A TIGD1 CEP55
ACSL3 ANKRD36 C4BPB SMG1P3 MBTD1 RPS25 RPL22 ARID4A RPL39 ANKRD36C CFAP68 AL513412 FBXO15 SLC4A7 MT-ND4L KLRD1 RPL26 CNTLN CSPP1 TTC19 RP11-124L9 PGM2L1 STK17A ELOVL6 MOSMO
TPP2 RPS27 PANK3 MIPOL1 RPS15A OLA1 UACA TFPI KNTC1 MT-ND4 LIMA1 SMC3 MTRNR2L11 KYNU ZBTB37 RFX3 ACSL4 ARL14EPL GDA SGMS2 NAIP AGO3 WDR19 KPNA5 FAM3C
PCLAF YOD1 OR51B4 GULP1 KIF15 CENPE DKK1 CDK1 MIS18BP1 GRAMD2B CCDC122 MRE11 CYSLTR1 NRIP1 CENPK MTRNR2L8 ABCC9 ATAD5 EIF4A2 CAPRIN2 ANKRD36BP2 RGPD6 CD47 UBE2T AKAP9
INPP4B CAB39 DGKH PM20D2 PLAG1 EIF2A CCDC18 GPR137B DNAJC25-GNG10 SCD KLF7 OR51K1P ITGB3BP ORC4 FANCL NAP1L1 FCRL5 CCNG2 HYCC2 PHC3 RUNX2 TAF9B PHF3 KIAA0040 FRMD5
EFCAB13 CTNNAL1 YPEL2 DICER1 RPL32P29 CCDC169 FAM8A1 B4GALNT2 LAMA4 ZGRF1 B2M WEE1 POLK RPL21 ETS1 SMAD3 ZC3H11D UBE2D1 HMGCS1 RP11-47I22 AP000275 CIBAR1 GNRHR2 SULT1B1 RPS4X
TSPAN5 USP12 ZNF493 MTND2P28 N4BP2L2 ITCH RNF141 TAF1D PLK2 PHF10 PDE4B RPS24 CYP46A1 AADACP1 PPM1K ABCA5 MT-CO2 KCNV1 AP3S1 CAMK2N1 RPL9P8 PPIAP22 HMGA2 ZNF37BP DOCK5
KATNAL1 TTK RPL7P1 GAS2L3 VPS13A ASH1L SPCS2P4 ESD SMC4 ANKHD1 CH17-64J14 SMN2 IL18 EYS CKAP2L C18orf54 ZNF33B TMOD2 ANXA3 TMEM45A ARHGAP29 ZNF22 AP002962

Down-regulated or lower (496):
ABCA2, ABCC3, AC010970, ACADVL, ACLY, ACTB, ACTG1, ACTN1, ACTN4, ADAM15, ADAM19, ADAR, ADGRG1, ADIRF, AHCY, AKT1, ALDOA, ANKRD11, ANO1, AP2A1, AP2M1, AP3D1, APEH, APLP2, APMAP,
APP, AREG, ARF1, ARF3, ARHGDIA, ARHGEF2, ARPC1B, ASNS, ASS1, ATF4, ATN1, ATP1A1, ATP2A2, ATP5F1B, ATXN2L, BAG6, BCL2L1, BCL9L, BLTP2, BRD2, BSG, BZW1, CAD, CALM3, CALR,
CANX, CAPN1, CAPN2, CAPNS1, CARS1, CCND1, CCT3, CCT7, CD151, CD81, CDC25B, CDC42BPB, CDC42EP1, CDCP1, CDH1, CDH3, CDKN1A, CELSR1, CEP170B, CFL1, CHAC1, CHCHD2, CHD4, CHMP1A, CHPF,
CHTF8, CLDN4, CLDN7, CLIC1, CLSTN1, CLTC, CLUH, CNN2, COL18A1, COL6A1, COL6A2, COPG1, COTL1, CPNE7, CPSF1, CSNK1A1, CSNK1D, CSNK2A1, CTNNA1, CTSB, CTSD, CTTN, CYC1, CYFIP1, DAG1,
DBN1, DCBLD2, DDB1, DDIT4, DDOST, DDR1, DDX5, DLG5, DNAJA3, DNM2, DUSP4, DUSP6, DVL1, DYNC1H1, DYNLL2, ECE1, EEF1A2, EEF1D, EEF1G, EGR1, EIF3B, EIF3C, EIF4A1, EIF4G1, EIF4G2,
EIF4H, EIF5A, EMC1, ENO1, EPHA2, EREG, ERGIC1, ERRFI1, ESYT1, EWSR1, EXOC7, EZR, FAM120A, FASN, FAT1, FAU, FERMT1, FGF19, FKBP8, FLII, FLNA, FLNB, FLNC, FLYWCH1, FOXK2,
FSCN1, FTH1, FTL, FXYD5, GAA, GANAB, GAPDH, GARS1, GCN1, GDF15, GFPT1, GHITM, GLG1, GNAI2, GNAS, GNB1, GOT1, GPI, GPX1, GPX4, GRB2, GRINA, GRN, GSTP1, GTPBP2,
H1-0, H3-3B, HDLBP, HGS, HLA-A, HLA-B, HLA-C, HLA-E, HM13, HMGA1, HNRNPA2B1, HNRNPF, HNRNPK, HNRNPUL1, HSF1, HSP90AA1, HSP90AB1, HSP90B1, HSPA1B, HSPA5, HSPA8, HSPA9, HSPD1, HSPG2, HUWE1,
HYOU1, IDH1, IER2, IER3, IFITM3, IGF2R, ILF3, IMPDH2, INTS1, IRAK1, IRS1, ISYNA1, ITGA3, ITGB1, ITGB4, ITGB5, ITPR3, ITPRID2, JUNB, JUP, KHSRP, KIF1C, KLK10, KLK6, KLK7,
KMT2D, KRT18, KRT19, KRT8, LAMA5, LAMB2, LAMB3, LAMC2, LAMP1, LARP1, LASP1, LCN2, LGALS3BP, LLGL2, LMNA, LMNB2, LONP1, LRP5, LRRC59, LRRK1, LSR, LTAP1, LTBP3, LTBP4, LTBR,
MAP4, MARS1, MAVS, MBTPS1, MCM7, MDH2, MFN2, MID1IP1, MIF, MKNK2, MLEC, MLF2, MLLT6, MPRIP, MSN, MT2A, MTHFD2, MYBBP1A, MYC, MYH9, MYO1C, NACC1, NCOR2, NDRG1, NFE2L1,
NIBAN2, NME2, NOC2L, NOLC1, NOMO1, NOMO2, NONO, NOP53, NPLOC4, NQO1, NTSR1, NUCLEOLIN, NUMA1, NUP210, OAZ1, OS9, P4HB, PABPC1, PABPC1L, PCBP1, PCBP2, PCDH1, PCK2, PCNX3, PDCD11,
PDIA3, PDIA4, PDIA6, PFKP, PFN1, PHB1, PHB2, PHC2, PHGDH, PHLDA1, PIEZO1, PKD1, PKM, PKN1, PLAU, PLD3, PLEC, PLIN3, PLOD1, PLXNB2, POLR2A, PPIB, PPP1CA, PPP2R1A, PPP6R1,
PRKCSH, PRKDC, PRMT1, PRPF19, PRPF8, PRRC2A, PRRC2B, PSAP, PSAT1, PSMD2, PTBP1, PTK7, PTMA, PTPRF, PUF60, PXN, PYCR1, PYGB, QSOX1, RACK1, RAD23A, RBCK1, RCC2, RHOC, RHOF,
RNF187, RNF43, RNPS1, RPL10, RPL10A, RPL12, RPL13, RPL13A, RPL15, RPL18, RPL18A, RPL19, RPL27, RPL27A, RPL28, RPL29, RPL3, RPL35, RPL36, RPL4, RPL7A, RPL8, RPLP0, RPLP1, RPLP2,
RPN1, RPN2, RPS10, RPS11, RPS12, RPS14, RPS15, RPS16, RPS18, RPS19, RPS2, RPS20, RPS26, RPS3, RPS5, RPS7, RPS8, RPSA, RRBP1, S100A16, S100A6, SACK1H, SAMD4B, SARS1, SCRIB,
SEC16A, SEC61A1, SEL1L, SELENON, SESN2, SEZ6L2, SF1, SF3B2, SHC1, SHMT2, SLC16A3, SLC1A5, SLC25A39, SLC25A6, SLC2A1, SLC38A1, SLC38A10, SLC38A2, SLC39A14, SLC39A7, SLC3A2, SLC7A1, SLC7A5, SND1, SNRNP200,
SPINT1, SPINT2, SPRY4, SPTBN1, SQSTM1, SREBF1, SREBF2, SRRM2, SRXN1, SSH1, SSRP1, ST14, STAT1, STC2, STK24, STMN3, SURF4, SYNGR2, SZRD1, TBC1D9B, TCF25, TIMP1, TKT, TLE5, TLN1,
TMBIM6, TMED10, TMEM259, TMSB10, TNFRSF10B, TNFRSF12A, TNFRSF6B, TNRC18, TP53, TPD52L2, TPI1, TPT1, TRAF7, TRAP1, TRIB3, TRIM25, TRIM28, TRIM8, TRIOBP, TSC22D1, TUBA1B, TUBA1C, TUBB, TUBB4B, TUFM,
TXNDC5, TXNRD1, UBA1, UBA52, UBB, UBC, UBR4, UNC5B, UPP1, USP22, VARS1, VEGFA, WARS1, WDR1, WDR45B, XRCC6, YARS1, YBX1, YBX3, ZMIZ2, ZYX
